Gene set: BRD-K98490050_-666_HT29_6.0_h_10.0_um
Species: Homo sapiens
Database: Harmonizome dataset LINCS L1000 CMAP Signatures of Differentially Expressed Genes for Small Molecules
Set type: small molecule perturbation
Association: gene-small molecule associations by differential expression of gene following small molecule perturbation
Measurement: gene expression by L1000 assay

Increased expression (40):
1060P11.3, ACKR3, ASPN, ATF5, BEX1, BEX3, BEX4, BIRC3, CHI3L1, COL11A1, COL5A2, CPE, CXCL10, EGFL6, GCH1, GNAS, GPNMB, GSPT2, HCCS, HLX, ISG15, ISG20, KCNJ2, KRT14, KRT5,
MAP7, MMP12, NCF2, PBX3, PECAM1, PELI1, PLEKHM1, PRAME, RELB, RGS5, SCG2, SFN, SHOX2, SULF1, THBS1

Decreased expression (72):
- DLGAP5 (DLG associated protein 5)
- CDC25B (cell division cycle 25B)
- BUB1 (BUB1 mitotic checkpoint serine/threonine kinase)
- CTSC (cathepsin C)
- PLAAT4 (phospholipase A and acyltransferase 4)
- RHOBTB1 (Rho related BTB domain containing 1)
- GATA2 (GATA binding protein 2)
- ENC1 (ectodermal-neural cortex 1)
- DEPDC1 (DEP domain containing 1)
- TGFBR3 (transforming growth factor beta receptor 3)
- MLPH (melanophilin)
- PLK1 (polo like kinase 1)
- MBNL2 (muscleblind like splicing regulator 2)
- LAMP1 (lysosome associated membrane protein 1)
- MALL (mal, T cell differentiation protein like)
- NRGN (neurogranin)
- CDCA3 (cell division cycle associated 3)
- CCNF (cyclin F)
- ID1 (inhibitor of DNA binding 1)
- SLC4A1 (solute carrier family 4 member 1 (Diego blood group))
- NRIP1 (nuclear receptor interacting protein 1)
- AURKA (aurora kinase A)
- RHOBTB3 (Rho related BTB domain containing 3)
- PLAAT3 (phospholipase A and acyltransferase 3)
- IGHM (immunoglobulin heavy constant mu)
- FXYD5 (FXYD domain containing ion transport regulator 5)
- TACSTD2 (tumor associated calcium signal transducer 2)
- TSPAN1 (tetraspanin 1)
- HMOX1 (heme oxygenase 1)
- ASPM (assembly factor for spindle microtubules)
- RASA1 (RAS p21 protein activator 1)
- GPSM2 (G protein signaling modulator 2)
- PDZRN3 (PDZ domain containing ring finger 3)
- RARRES1 (retinoic acid receptor responder 1)
- SOX4 (SRY-box transcription factor 4)
- IGFBP7 (insulin like growth factor binding protein 7)
- RBP4 (retinol binding protein 4)
- UBE2C (ubiquitin conjugating enzyme E2 C)
- AHNAK (AHNAK nucleoprotein)
- LOC100505650
- ITGA6 (integrin subunit alpha 6)
- HMMR (hyaluronan mediated motility receptor)
- CENPA (centromere protein A)
- NEK2 (NIMA related kinase 2)
- VLDLR (very low density lipoprotein receptor)
- TPX2 (TPX2 microtubule nucleation factor)
- KIF20A (kinesin family member 20A)
- MYC (MYC proto-oncogene, bHLH transcription factor)
- RAB25 (RAB25, member RAS oncogene family)
- PPARG (peroxisome proliferator activated receptor gamma)
- ZMYND8 (zinc finger MYND-type containing 8)
- NDNF (neuron derived neurotrophic factor)
- CDC20 (cell division cycle 20)
- ADD3 (adducin 3)
- FOXG1 (forkhead box G1)
- SPTBN1 (spectrin beta, non-erythrocytic 1)
- COG2 (component of oligomeric golgi complex 2)
- GYPC (glycophorin C (Gerbich blood group))
- PLCB1 (phospholipase C beta 1)
- MGP (matrix Gla protein)
- KIF14 (kinesin family member 14)
- CXCL14 (C-X-C motif chemokine ligand 14)
- CENPF (centromere protein F)
- UBE2S (ubiquitin conjugating enzyme E2 S)
- TMT1A (thiol methyltransferase 1A)
- DDX10 (DEAD-box helicase 10)
- CENPE (centromere protein E)
- ZMIZ1 (zinc finger MIZ-type containing 1)
- JADE2 (jade family PHD finger 2)
- HBD (hemoglobin subunit delta)
- MBNL1 (muscleblind like splicing regulator 1)
- TFPI (tissue factor pathway inhibitor)
